# A549 WP1066 10UM 24H

Organism: Homo sapiens
Source: Enrichr library Sciplex Drug Perturbation Signatures 2025
Set type: genes differentially expressed after treatment with a drug or compound
Resource: https://jaspar.elixir.no/

Up-regulated or higher (500):
AAGAB AATF ABCC2 ACAP2 ACOT9 ACSL3 ACSL4 ADAM10 ADAM9 ADAR AHNAK AKR1B10 AKR1C1 AKR1C2 AKR1C3 ALDH1A1 ALDH3A1 ALDH3A2 AMBRA1 ANKRD52 ANXA2 AP2A1 AP2M1 API5 APLP2
ARF3 ARHGAP11B ARHGAP21 ARL4C ARMC7 ASTN2 ATAD2 ATP1B1 ATP2A2 ATP2B1 ATRX ATXN1 BASP1 BCAP29 BICD1 BID BMS1 BNC2 BOD1L1 BRD3 BRI3BP BRK1 BSG BTAF1 BTN3A3
C1QBP CAB39 CALD1 CALM1 CALM2 CALR CALU CAMKMT CANX CAVIN1 CCNJL CCNT1 CCNY CCT4 CCT5 CD151 CD63 CDC37 CDKAL1 CEACAM6 CENPF CEP128 CFAP44 CFH CHD3
CHFR CIP2A CLIP1 CLPTM1 CLU CLUH CNNM1 COA1 COL5A2 CORO1B COX5B COX6B1 COX8A CPSF2 CRLF3 CTBP2 CTSD CTSL CXXC1 CYP4F3 DCBLD2 DDX1 DDX17 DHCR24 DHRS3
DHX15 DHX37 DHX9 DIAPH1 DIAPH2 DIAPH3 DKK1 DNA2 DNAJA1 DNAJC5 DNMT1 DSG2 DYRK1B DZIP1 EBF1 ECD ECPAS EDF1 EEF2 EIF1 EIF4B EIF4G1 EIF4G2 ELMO1 ELOVL5
ENO1 EPAS1 EPHX1 ERBIN ERC2 ERCC3 ERGIC3 ETV4 EXOC5 FADS2 FAM222B FANCA FANCI FASN FBXO34 FBXO36 FKBP15 FKBP3 FLNA FNBP4 FNIP2 FOXM1 FRK FTH1 FTL
FUCA2 FXYD6-FXYD2 G3BP2 GALNT1 GANAB GAPDH GATD1 GCLM GCN1 GDE1 GGCX GGH GINS2 GKAP1 GLG1 GMNN GPC6 GPS1 GPS2 GPX2 GSTP1 GTF2IRD1 GTF3C1 H1-3 H4C3
HADHA HILPDA HMBOX1 HNRNPU HNRNPUL1 HPS3 HSD17B12 HSP90B1 HSPB1 HSPBP1 HSPD1 HSPH1 IGF2BP1 IGFBP4 IKBIP IL13RA1 IMMT IPMK IPO9 IQGAP1 IRF2BP2 ITGAV ITGB1 ITSN2 IWS1
JUP KDELR1 KIF21A KLF5 KMT2A KNTC1 KPNA1 KPNB1 KRT18 KRT4 KRT8 KRT81 KTN1 LAMC1 LAMP1 LDHA LEPROT LGR4 LIMD1 LITAF LMAN1 LMNB2 LMTK2 LOC112694756 LRP8
LTBP4 LY6E MANF MAP3K20 MAP3K3 MAP4K4 MAPK14 MAPRE1 MAPRE2 MARCKS MARK2 MBOAT7 MCM4 MDM4 MGST1 MIA3 MKI67 MLEC MLLT10 MMP24OS MMS22L MPG MPHOSPH9 MPZL1 MRE11
MRPL19 MUSK MYDGF MYH10 MYH9 MYO5A MZT2A NAA50 NAGLU NAT14 NAT8 NCEH1 NDUFA10 NDUFA12 NECTIN2 NEDD4 NEK4 NFIB NHERF1 NIN NIPSNAP1 NOLC1 NONO NOTCH2 NOTCH3
NOVA1 NQO1 NR3C1 NRCAM NRDC NSD2 NUCKS1 NUDC NUP155 NUP62 NXPE3 OLA1 OPN3 OSBPL2 P4HB PA2G4 PALS2 PAPOLA PARD3 PBX1 PCDH9 PCLAF PCNA PCYOX1 PDE4B
PDIA4 PDIA6 PDZD8 PFN1 PGRMC2 PHF6 PKM PLA2G4A PLEKHA6 PLPP3 PLS3 PLXNB2 POLA1 POLE2 POLR2L POTEF PPA1 PPIB PPM1G PPM1H PPP1CA PPP1R12A PRDX5 PREB PRKDC
PRNP PROC PRP4K PRPF31 PRPF40A PRRC2C PRXL2A PSAT1 PSMC4 PSMD4 PSMD8 PSMF1 PTMA PTMS PTP4A1 PYGB RABGAP1 RAD23A RAD23B RANGAP1 RBFOX3 RBM15 RC3H2 RNF217 RO60
ROCK1 RPL10A RPL12 RPL18 RPL23A RPL26 RPL28 RPL3 RPL4 RPL7A RPLP1 RPLP2 RPN1 RPS11 RPS2 RPS21 RPS24 RPS29 RPS3 RPS6 RPS7 RPS8 RPSA RSL1D1 RSPO3
RTN3 RTN4 RUVBL1 S100A10 S100A4 SAP30BP SATB2 SBNO1 SCARA3 SCARB1 SCD SCGB1D1 SCRN1 SDC1 SDHC SELENOI SEM1 SEMA4G SERBP1 SFTPA2 SFXN5 SH3RF1 SH3RF2 SHROOM3 SIPA1L3
SKA2 SLC25A15 SLC25A3 SLC2A6 SLC31A1 SLC38A1 SLC38A10 SLC4A2 SLC7A11 SLC7A5 SLC7A6 SLCO3A1 SLF1 SMAD5 SMC1A SMC3 SMC6 SMIM44 SNF8 SNRPA SNRPB SNX24 SPCS2 SPTBN1 SREBF2
SRRM1 SSR2 STK4 STT3B STXBP1 SYMPK SYNE2 SYNGR2 TACC3 TAGLN2 TALDO1 TANGO6 TASOR TASP1 TBC1D15 TBC1D22A TBC1D5 TBX18 TELO2 TFAM TFRC TK1 TKT TLN1 TM4SF20
TMCC1 TMED2 TMEM131 TMEM97 TMSB10 TMSB4X TMX1 TNFAIP8 TOB1 TOP2A TOP6BL TPI1 TRAPPC12 TRIM28 TRPC1 TRPC4AP TSR1 TUBA1B TUBB TUFM TXNDC12 U2AF2 UBE2L3 UBL4A UBR4
UBXN6 UGDH USP37 VCL VPS72 WBP1L WDHD1 WIPF2 WNT7B XPO1 XRCC6 YEATS2 YME1L1 YWHAB YWHAE YWHAQ YY1AP1 ZBTB10 ZC3H4 ZC3HAV1 ZFAND5 ZMYM4 ZNF106 ZNF500 ZRANB2

Down-regulated or lower (500):
NTN4, TLK1, TCF12, ZNRF1, CYP24A1, DENND5B, EIF2AK3, RASA2, SPOP, PHC3, FMNL2, ANKRD17, MAML2, CRK, RUFY1, RHPN2, SNX25, LNPEP, LMNA, PRKCSH, VPS35, ARFGEF1, PTPN12, AGO3, ASAP2,
SLC39A11, PRKRIP1, TAF2, ZFHX3, UHRF2, SLMAP, PIBF1, ST6GAL2, CHKA, DENND4A, EPS8, PRKCA, TTC17, ILRUN, ASH1L, KYNU, TTC28, PPP6R2, PRAG1, IMMP2L, UNK, JARID2, USP32, PPM1B, GPCPD1,
PAPPA, EFTUD2, RRP1B, SLC1A5, ACACA, PCMT1, ANKRD44, KANK1, FNDC3B, ESYT2, TACC2, CLINT1, RCL1, AOPEP, CP, FBXW4, GMDS, MACROD2, NR2C1, SH3D19, PLEKHA5, KPNA3, RBM6, SLC38A9, HP1BP3,
CYB5B, ACBD6, WDR20, ALDH2, LTBP3, OPHN1, KHDC4, TRMT2B, GNA13, MEGF8, ZMAT4, ARHGEF11, APPBP2, PLEKHA7, PSMD12, HECW1, GSR, AP2B1, AP1G1, PIK3C2A, AAK1, TMEM135, BABAM2, USP34, POLR2A,
IRS2, IP6K2, ZNF277, NFATC2IP, MEF2A, UGGT1, ARHGEF1, SLC22A3, ASAP1, ITFG1, PPP1R21, RBM47, CCDC57, BCAS3, CHD7, PKP4, SYNJ2, ATP10A, BRAF, CSTPP1, AFF4, DCAF10, GRAMD1B, DYNC1H1, PDE7A,
FBXW7, CDK6, MZF1, TMEM117, N4BP2L2, PTGES3, DDX24, NRIP1, EML4, TFCP2, TPD52, MKLN1, AGTPBP1, NFE2L2, EXOC6B, ITGB4, ABCC1, LRCH3, ST3GAL3, IGF1R, METTL2B, PAQR5, ABL2, DNAAF9, SYNGAP1,
PSEN1, CCT3, SLC16A4, FAM107B, UBAP1, KIFC3, RECQL, TCF20, KMT2C, ABHD3, TAF15, ARHGAP5, MPRIP, TFPI, CPA6, RNF19A, LRRFIP2, ARHGAP26, DDX46, CNNM2, APBB2, CSNK2A2, XIAP, ITGB5, DLGAP3,
ATE1, PACS1, AKAP10, ZSWIM6, AGO2, NAP1L4, PRTG, SHANK2, PCED1B, WASHC5, DNMT3A, DYM, SEPTIN6, AVL9, HKDC1, SEC23IP, CLDN2, RBM41, TPX2, NAA25, PPP3CA, PATJ, ANKIB1, XPNPEP3, MAP3K13,
AGR2, LAMA5, PLCB4, NFAT5, PLEKHH2, SPAG9, MTA3, SRGAP1, HEATR5A, EZR, DDB2, MYO10, SDCCAG8, ZNF148, JMJD1C, MYO1E, TRAK1, GSK3B, AP2A2, CLASRP, SCAF8, ASCC1, KLHDC4, NT5C2, THADA,
BMPR2, TSC22D1, RANBP17, SPG11, CSGALNACT1, TBC1D8, CNTNAP3B, MUC5B, PTGR1, CERS6, WTAP, PDE8A, BAIAP2L1, RAPH1, ATOSA, HNRNPA2B1, CSNK1A1, CLMN, RPH3AL, SPECC1, FAF1, NSRP1, ANK3, TNS3, RPN2,
TRIO, RNF115, TMTC2, NLK, PDE4D, TTL, AUTS2, APP, MUC5AC, FOCAD, CRTC3, USP3, EXOC4, BNIP3L, ZNF655, VASP, BMPR1A, TNRC6B, ARMH3, ARRB1, PSPH, HDAC8, APTX, LMBR1, NNMT,
FOXN2, RAI1, SEMA3C, ARHGEF28, MAP3K14, BCL7A, NBEA, PSMD5, RBM33, WDFY3, NHSL1, FNDC3A, CHPT1, YARS1, TACC1, PTPRK, CTDSPL2, PAPSS2, NUCB1, RCOR1, MED13L, THRB, PALLD, WASHC4, VMP1,
TAX1BP1, PLCH1, DYNC2I1, ETFA, TLN2, EHBP1, TRA2A, EXT1, LIPH, BMPR1B, MAGED1, R3HDM1, SLC25A13, PAFAH1B1, LRMDA, FLNB, RALGAPB, NCOA2, TAOK3, GALNT15, UACA, ABLIM1, ARID4B, RIN2, ILF2,
ABCC4, NBEAL1, VTI1A, USP47, NSD3, CA12, ITGA2, RBM39, NINL, EPB41L1, R3HCC1L, ALCAM, HIBADH, SEMA4B, PITPNA, TNFRSF1A, PRRC2B, ZMPSTE24, IL18, AKAP13, MED27, ANKRD11, TRAPPC9, MYO15B, RILPL1,
KIAA1958, PTPRM, PTPRF, CEP112, UBE2E2, KDM2B, TNK2, RTTN, PDE10A, CACNA1D, LIMS1, CKAP4, C2CD3, SUZ12, CLNS1A, RBL2, RPLP0, SYT1, MYO9A, VEZT, RBPMS, CYRIB, UBAP2, ABCC3, GDNF,
ATP6V0A1, SUCLG2, ZNF565, PCNX2, TFDP2, SVIL, KDM5B, NCOA3, SMARCC1, FOXO3, PUM2, ITCH, CYP3A5, MSI2, CCDC91, ATP1B3, CNKSR3, VPS13D, PHKB, RAB11FIP3, UNC13A, SPATS2L, RBBP8, MYO18A, ZNF331,
URI1, GRIN2D, SHLD1, BICC1, UBE2E1, TC2N, MTUS1, NAV1, ATRN, RBMS1, LGALS12, NEDD9, UTRN, AGAP1, KLF12, DSPP, SETD5, MLPH, CYP2S1, DUSP16, TNPO1, NRG1, PACSIN2, BMP6, HECTD1,
TET3, AGPAT3, CLASP2, MYO1D, TSPAN4, TMOD3, XRCC5, GPATCH8, DNM2, FOSL1, KIAA0319, MTDH, HIP1, IGF2BP2, RCOR3, PLCB1, FAM135A, THSD4, TANK, MAP4K3, PTBP3, SMOC1, MAVS, CUX1, NDFIP1,
CST1, NPAS2, DENND4C, DPP9, FN1, NHS, SMYD3, PDE3A, GPRC5A, SLC12A2, GOLPH3, FAF2, ANXA4, LDLRAD4, MAU2, ZFAND3, MGLL, NIPSNAP2, OSBPL10, DDX10, RORA, STOX2, KDM7A, MARK3, LPGAT1,
ANKRD27, TCF7L2, PTOV1, NR1D2, RAD54L2, DOCK5, DNPEP, TRPM7, FGD6, ZBTB20, TP63, PRKAA1, RPS19, SLC35F3, STRN3, LRBA, PHLPP1, MAPK10, ZMYM2, SKIL, NMT1, SMAD3, SIK2, GIPC1, NOP58
